Organism: Mus musculus
Source: Enrichr library HDSigDB Mouse 2021
Set type: gene signatures collected for Huntington's disease research
Resource: https://www.hdinhd.org/

Genes (568):
Abat, Abcb10, Abhd17c, Abhd8, Ablim2, Actr3b, Acvrl1, Adamtsl5, Adcy1, Adnp2, Adora2a, Aff3, Agbl5, Agfg2, Ahnak, Akt2, Angel2, Ankrd11, Ankrd13b, Anks3, Ap1m1, Ap3m2, Apba3, Apbb3, Arcn1,
Arel1, Arg2, Arhgap11a, Arhgef3, Arrdc4, Asb8, Ash1l, Atg14, Atg2b, Atg5, Atic, Atp8a1, Atrn, Atxn7l1, Atxn7l3, Axin1, Azin2, B4galt3, Bahcc1, Bap1, Bcl9l, Bcr, Bend4, Bloc1s3, Brd2,
Btbd9, Bub3, C2cd3, Cacna1b, Cacna1h, Cacnb2, Camkk2, Camsap1, Camta2, Cap1, Card14, Carmil1, Cbx6, Ccar2, Ccdc120, Ccdc166, Ccny, Ccsap, Cd4, Cdc42bpb, Cdh13, Cdk12, Cdk5, Cdk5r1, Cdk5rap2,
Celf3, Celsr2, Ces5a, Chchd4, Chd2, Chn2, Chst15, Cish, Cldn23, Clec16a, Clk2, Cltb, Cluh, Cmtr2, Cobl, Copg2, Coro7, Cpsf1, Cpsf2, Cptp, Crtc1, Csnk1e, Ctnnb1, Cttnbp2, Cul9,
Cyb5d1, Cyld, Cys1, Dab2ip, Dapk1, Dbn1, Dcaf7, Dclk1, Dera, Det1, Dgkg, Dgkh, Dhx38, Dhx9, Dis3l2, Dlgap4, Dll1, Dlx5, Dnaja3, Dnajc10, Dnmbp, Dnmt1, Dnmt3a, Doc2b, Dpf1,
Drd2, Dtna, Dtymk, Dusp8, Dvl2, Dxo, Dzip1l, Ece2, Egln1, Egln2, Eif3a, Eif4e2, Eif4ebp2, Eif4enif1, Eipr1, Elac1, Elapor1, Ell, Emc1, Eml2, Eml4, Enox1, Ensa, Ep400, Ephb3,
Ercc2, Ercc4, Esrra, Exoc6, Fam43b, Fbxo25, Fbxo31, Fbxo32, Fbxo41, Fbxo42, Fbxo45, Fem1b, Fig4, Fiz1, Fkbpl, Flcn, Fnip1, Foxj2, Foxk2, Foxo1, Frat2, Fst, Galnt10, Gart, Gclc,
Gdpd5, Gfra4, Gmcl1, Gnb5, Gnpat, Gopc, Gorasp1, Gpaa1, Gpr146, Gpr149, Gpr6, Gse1, Gsk3b, Gskip, Gstcd, Gtf2h3, Gtf2i, Gtpbp2, Gys1, Hace1, Hcn3, Hdac5, Hdgfl2, Hectd1, Helb,
Hey1, Hikeshi, Hip1r, Hivep2, Hmgxb4, Hnrnpk, Hrh3, Hrk, Hs3st5, Iba57, Ibtk, Ift122, Igsf11, Inpp5b, Inpp5k, Iqsec2, Irak1, Irf2bp2, Irf2bpl, Itpa, Itpr1, Jade2, Jag2, Jak1, Jmjd1c,
Jph3, Kalrn, Katnip, Kazn, Kbtbd2, Kcnip2, Kcnk2, Kctd20, Kctd8, Kdm6b, Kif13a, Kif21a, Kif3b, Kifap3, Klf3, Klhl1, Klhl21, Kmt2b, Kmt2e, Ksr2, L3mbtl2, Larp4, Ldb2, Letm1, Lman2l,
Lnpep, Lrp1, Lrrc1, Lrrc10b, Lrrc20, Lrrc3, Lsm2, Map2k5, Map2k6, Map3k4, Map3k5, Map4k3, Mapk8ip3, Mapkap1, Marchf5, Mark1, Marveld3, Mchr1, Mcrs1, Me2, Med1, Med16, Med23, Med28, Med4,
Mef2d, Meis1, Mfhas1, Mgll, Midn, Mknk2, Mllt1, Mllt6, Mlst8, Mmab, Mocs3, Mpdz, Mpped1, Msl1, Mtcl1, Mtmr1, Mtmr6, Mto1, Mxd1, Myo1b, Myo3b, N4bp1, Napg, Ncaph2, Ncbp3,
Nckap5l, Ncor1, Neurl1b, Nfkb1, Nfx1, Nipbl, Nkiras2, Nol8, Nomo1, Nphp1, Npm3, Nrip1, Nsmf, Nt5c2, Nt5e, Ntpcr, Numbl, Nup153, Nup155, Oga, Oip5, Opa1, Orai2, Otud5, Pak6,
Pam, Pard3, Pard6g, Pars2, Paxip1, Pcdh11x, Pcif1, Pde10a, Pde4dip, Pde8b, Pdxp, Peg3, Per3, Pex1, Pex11b, Pgr, Phc2, Phf20, Pi4k2a, Pi4kb, Pik3cb, Pik3r2, Pip5k1a, Plch2, Plcl2,
Plk2, Plxnb2, Pmepa1, Pnma2, Polr1b, Ppihl, Ppil1, Ppp1r10, Ppp1r16b, Ppp1r37, Ppp2r2a, Prag1, Prdm11, Prdx3, Prkch, Prmt1, Prmt8, Prpf4, Prpf8, Prr12, Prr14l, Prr3, Psd, Pskh1, Ptch1,
Pten, Ptpn9, Pum1, Pum2, Pus7l, Rab11b, Rab11fip3, Rab11fip4, Rab15, Rab22a, Rab3gap1, Rab3ip, Rab40b, Rabl6, Rad54l2, Ranbp2, Rap1gap, Rapgef1, Rapgef6, Rapgefl1, Rasal2, Rasgef1a, Rasgrp2, Rasl10b, Rbbp6,
Rbm24, Rcc2, Rccd1, Rcn1, Reep6, Rerg, Resf1, Rexo1, Rfc5, Rfx7, Rgl1, Rhobtb2, Rin1, Ripor2, Rnf111, Rnf14, Rnf19b, Rnf217, Rnf6, Rps6ka4, Rps6kc1, Rufy2, Rusc2, Satb2, Sbk1,
Scube3, Sec16a, Sec23ip, Secisbp2, Seh1l, Sema3e, Sema4c, Sephs2, Sertad2, Sertad4, Setd2, Setx, Sftpc, Sgsm2, Sh3pxd2a, Sh3rf3, Shank3, Sike1, Ska2, Skap2, Slc25a26, Slc25a51, Slc35e4, Slc38a10, Slc45a1,
Slc72a1, Slit3, Smad4, Smc4, Smcr8, Smg6, Smpd3, Smug1, Snapc4, Snn, Snph, Snx27, Snx9, Sos2, Sox12, Spata2, Spen, Sppl3, Src, Ssr1, St3gal2, St6galnac6, Stk11, Stk11ip, Stk24,
Stk32a, Stk4, Stoml2, Stx16, Stx6, Stxbp2, Suds3, Sugp2, Sult2b1, Supv3l1, Suv39h2, Sv2b, Syndig1, Szt2, Taf1c, Taf4, Taok3, Tasp1, Tbc1d16, Tbc1d20, Tbc1d2b, Tbc1d8, Tbca, Tbrg4, Tcaf1,
Tef, Tenm2, Tgs1, Thra, Tiam2, Timm29, Tjp1, Tle1, Tlnrd1, Tmcc2, Tnfaip3, Tnpo3, Tnrc18, Tnrc6a, Tnrc6c, Tomm20, Top3b, Traf7, Trak1, Trappc10, Trappc14, Trio, Trmt61a, Tspan31, Tspoap1,
Ttc12, Ttc5, Tubgcp5, Ube2g2, Ube2i, Ube3b, Ubox5, Ubr5, Ubtd1, Unc119b, Unc13a, Ung, Upb1, Urgcp, Usf1, Usp1, Usp31, Vipr1, Wdr1, Wdr20, Wdr36, Wdr41, Wdr45b, Wipi2, Wnt2,
Xkr6, Xpnpep3, Xxylt1, Zbed3, Zbtb22, Zbtb42, Zbtb45, Zbtb8a, Zcchc14, Zcchc2, Zdhhc4, Zdhhc6, Zfand2a, Zfpm1, Zfr2, Zmynd19, Znfx1, Zswim5

Gene list: Mouse Striatum Drd2 Medium Spiny Neuron Markers PMID19013282
Study: PMID:19013282
